CPC007 A549 6H-geldanamycin-10.0
Homo sapiens, Enrichr library LINCS L1000 Chem Pert

Set type: genes differentially expressed after treatment with a drug or compound
Resource: https://clue.io/

Up-regulated or higher (108):
- ABCE1 (ATP binding cassette subfamily E member 1)
- AKAP8L (A-kinase anchoring protein 8 like)
- AKAP9 (A-kinase anchoring protein 9)
- AP3B1 (adaptor related protein complex 3 subunit beta 1)
- APEH (acylaminoacyl-peptide hydrolase)
- APOL3 (apolipoprotein L3)
- APOL5 (apolipoprotein L5)
- ARHGEF6 (Rac/Cdc42 guanine nucleotide exchange factor 6)
- ASPN (asporin)
- ASRGL1 (asparaginase and isoaspartyl peptidase 1)
- ATG4B (autophagy related 4B cysteine peptidase)
- ATP11B (ATPase phospholipid transporting 11B (putative))
- BBLN (bublin coiled coil protein)
- BSPRY (B-box and SPRY domain containing)
- BUB1 (BUB1 mitotic checkpoint serine/threonine kinase)
- C1orf56 (chromosome 1 open reading frame 56)
- C5 (complement C5)
- CCL25 (C-C motif chemokine ligand 25)
- CD40 (CD40 molecule)
- CDHR1 (cadherin related family member 1)
- CENPC (centromere protein C)
- CEP104 (centrosomal protein 104)
- CFAP410 (cilia and flagella associated protein 410)
- CHAF1B (chromatin assembly factor 1 subunit B)
- CHST5 (carbohydrate sulfotransferase 5)
- CLU (clusterin)
- CNGB3 (cyclic nucleotide gated channel subunit beta 3)
- CNTN1 (contactin 1)
- COL4A3 (collagen type IV alpha 3 chain)
- CRTAP (cartilage associated protein)
- CSF1 (colony stimulating factor 1)
- CYP2W1 (cytochrome P450 family 2 subfamily W member 1)
- CZIB (CXXC motif containing zinc binding protein)
- DDX19A (DEAD-box helicase 19A)
- DICER1 (dicer 1, ribonuclease III)
- DSC3 (desmocollin 3)
- DTL (denticleless E3 ubiquitin protein ligase adapter)
- DVL1 (dishevelled segment polarity protein 1)
- ELF5 (E74 like ETS transcription factor 5)
- EML3 (EMAP like 3)
- ENSA (endosulfine alpha)
- EPAS1 (endothelial PAS domain protein 1)
- EPN2 (epsin 2)
- ERG (ETS transcription factor ERG)
- FNBP1 (formin binding protein 1)
- FRS3 (fibroblast growth factor receptor substrate 3)
- GATA3 (GATA binding protein 3)
- GID8 (GID complex subunit 8 homolog)
- GNG12 (G protein subunit gamma 12)
- GYG1 (glycogenin 1)
- H1-10 (H1.10 linker histone)
- HEY1 (hes related family bHLH transcription factor with YRPW motif 1)
- HSP90B1 (heat shock protein 90 beta family member 1)
- HSPH1 (heat shock protein family H (Hsp110) member 1)
- IER3IP1 (immediate early response 3 interacting protein 1)
- IFNGR1 (interferon gamma receptor 1)
- IGHM (immunoglobulin heavy constant mu)
- IL21R (interleukin 21 receptor)
- JUN (Jun proto-oncogene, AP-1 transcription factor subunit)
- LARP1 (La ribonucleoprotein 1, translational regulator)
- LDAH (lipid droplet associated hydrolase)
- MAP2K3 (mitogen-activated protein kinase kinase 3)
- MAPKAPK5-AS1 (MAPKAPK5 antisense RNA 1)
- MELK (maternal embryonic leucine zipper kinase)
- MNAT1 (MNAT1 component of CDK activating kinase)
- MOG (myelin oligodendrocyte glycoprotein)
- NMT1 (N-myristoyltransferase 1)
- NREP (neuronal regeneration related protein)
- OR10J1 (olfactory receptor family 10 subfamily J member 1)
- OSER1 (oxidative stress responsive serine rich 1)
- P2RY13 (purinergic receptor P2Y13)
- PATZ1 (POZ/BTB and AT hook containing zinc finger 1)
- PHGDH (phosphoglycerate dehydrogenase)
- PKP3 (plakophilin 3)
- PLXNB1 (plexin B1)
- POLG2 (DNA polymerase gamma 2, accessory subunit)
- POP5 (POP5 ribonuclease P/MRP subunit)
- PPP1R14B (protein phosphatase 1 regulatory inhibitor subunit 14B)
- PRB1 (proline rich protein BstNI subfamily 1)
- PRX (periaxin)
- RASL12 (RAS like family 12)
- REG1CP (regenerating family member 1 gamma, pseudogene)
- RETSAT (retinol saturase)
- RFPL2 (ret finger protein like 2)
- RFX1 (regulatory factor X1)
- RIMS2 (regulating synaptic membrane exocytosis 2)
- RITA1 (RBPJ interacting and tubulin associated 1)
- RNASEH2A (ribonuclease H2 subunit A)
- RPA2 (replication protein A2)
- SLC30A10 (solute carrier family 30 member 10)
- SLC38A6 (solute carrier family 38 member 6)
- SLC38A7 (solute carrier family 38 member 7)
- SOX11 (SRY-box transcription factor 11)
- SPINK2 (serine peptidase inhibitor Kazal type 2)
- SPPL2B (signal peptide peptidase like 2B)
- SRGN (serglycin)
- SSBP2 (single stranded DNA binding protein 2)
- STIMATE (STIM activating enhancer)
- TCF3 (transcription factor 3)
- TCF7 (transcription factor 7)
- TG (thyroglobulin)
- TPM1 (tropomyosin 1)
- VEGFA (vascular endothelial growth factor A)
- YIPF1 (Yip1 domain family member 1)
- ZNF132 (zinc finger protein 132)
- ZNF586 (zinc finger protein 586)
- ZNF862 (zinc finger protein 862)
- ZNF91 (zinc finger protein 91)

Down-regulated or lower (51):
DOCK9 LRP3 SYK BET1 NRAS CRIM1 AMDHD2 CD164 FOXG1 ACTB RAE1 RAB3GAP2 SH3BP5 ITCH EHD3 ELOVL5 TEAD3 DKK3 CPNE6 ARID4A XBP1 CERS4 FMO2 ADAR MTCL1
H4C4 CLDN18 DFFB ASPM CARMIL1 ADM NTRK2 ATP6V0C ATP6V1D CREM PROS1 AQP1 CDC25B BBIP1 SKIC2 BICD2 DLGAP4 ETAA1 ACSBG1 ALDH18A1 CDK6 RAB11B KIAA0319L ARID5B NOS3
LHCGR
